# Msi1-Mtor Drives Pathogenesis Paget GSE140956 1

Organism: Homo sapiens
Source: Enrichr library RNAseq Automatic GEO Signatures Human
Set type: genes differentially expressed between conditions of a GEO RNA-seq study

Up-regulated or higher (250):
AC010970.2, ACTG1, ADRB2, AHNAK, AHNAK2, ALDH3A2, AMD1, ANKRD37, ANXA1, ANXA2, APOE, AQP3, AREG, ARL4D, ATF3, ATP2B1, BRD2, BTG1, BTG2, BTG3, CA12, CALM1, CAST, CCL27, CCN1,
CCND1, CCNL1, CD55, CD9, CDHR1, CDKN1A, CEBPB, CEBPD, CKS2, CLDN1, COL17A1, CRIP1, CXADR, CXCL14, CYB5R1, DAAM1, DCT, DDX5, DENND2C, DMKN, DNAJA1, DSC3, DSG1, DSP, DST,
EEF1A1, EEF1B2, EEF1G, EGFR, EGR1, EGR3, EHF, EIF1, EIF3A, EIF4A2, EIF4A3, EIF5, EMP1, EMP2, EPHA2, EPHB6, ERRFI1, ETS2, EXPH5, EZR, F2RL1, FBXW7, FGFR3, FOS, FOSB,
FOSL1, GADD45A, GPNMB, H3-3B, H3P6, HES1, HINT1, HNRNPAB, HSP90AB1, ID1, ID4, IER2, IGFBP3, IRF6, IRX2, ITPR2, JUNB, KLF10, KLF13, KLF5, KLF6, KRT10, KRT14, KRT15, KRT5,
KTN1, LAMTOR4, LGALS3, LGALS7, LGALSL, LIMA1, LMNA, LY6D, MAF, MFSD2A, MLANA, MT1X, MT2A, MTRNR2L1, MTRNR2L11, MTRNR2L12, MYC, NBL1, NCOA7, NFE2L2, NFIC, NFKBIA, NOP53, NR4A1, NRARP,
NUCLEOLIN, OVOL1, PABPC1, PALMD, PERP, PLK2, PLP2, PMAIP1, PMEL, PNRC1, PNRC2, POLR2A, PPIA, PPP1R10, PTMA, RACK1, RAP2B, RBM39, REL, RND3, RNF144B, RORA, RPL10, RPL10A, RPL12,
RPL13, RPL13A, RPL15, RPL17, RPL18, RPL18A, RPL19, RPL21, RPL23, RPL23A, RPL24, RPL26, RPL27, RPL27A, RPL3, RPL30, RPL31, RPL32, RPL34, RPL35, RPL35A, RPL36, RPL37, RPL37A, RPL38,
RPL3P4, RPL4, RPL41, RPL5, RPL6, RPL7, RPL7A, RPL8, RPL9, RPL9P8, RPLP0, RPLP1, RPLP2, RPS10, RPS11, RPS12, RPS13, RPS14, RPS15, RPS15A, RPS16, RPS17, RPS18, RPS19, RPS20,
RPS21, RPS23, RPS24, RPS25, RPS27, RPS27A, RPS28, RPS29, RPS3, RPS3A, RPS4X, RPS5, RPS6, RPS7, RPS8, RPS9, RPSA, RSRC2, RSRP1, RTN4, S100A10, S100A11, SELENOW, SERBP1, SERPINB2,
SERPINB5, SERTAD1, SFN, SOCS3, SPAG9, SYNE2, TAF7, TIPARP, TOB1, TOB2, TPPP3, TPT1, TUBB2A, TUBB4B, TYRP1, VMP1, WNT3, WNT4, WSB1, YBX3, YWHAZ, ZC3H12A, ZFP36, ZFP36L1, ZFP36L2

Down-regulated or lower (250):
A2M, ADIRF, AGR2, AGR3, AIF1, ALCAM, ALDOA, AP000769.1, AP2S1, APOC1, ARPC1B, ATOX1, AZGP1, BCAM, BIRC3, BST2, C2CD4B, CALML3, CALML5, CAPN2, CCL18, CCL3, CCL4, CCL4L2, CCL5,
CCN2, CD2, CD24, CD34, CD36, CD37, CD69, CD74, CDC42EP5, CLDN4, CLDN5, CLEC7A, CLIC3, CLU, CNFN, COL15A1, COTL1, COXFA4, COXFA4L3, CRABP2, CRAT, CST3, CSTA, CTSB, CTSC,
CTSD, CTSH, CTSS, CXCL1, CXCL3, CYBA, DDIT4, DDX60, DEFB1, DSC2, DUSP2, DUSP4, EGFL7, EIF2AK2, EIF4EBP1, ELF3, ENG, EPSTI1, FABP5, FASN, FKBP1A, FLG, FOXA1, FTH1, FTL,
FYB1, G0S2, GADD45B, GADD45G, GALNT6, GAPDH, GBP1, GBP4, GGCT, GIMAP7, GJB2, GJB6, GMFG, GNG11, GPM6A, GPR15LG, GPRC5A, GSTP1, GZMB, HCST, HLA-C, HLA-DMA, HLA-DPA1, HLA-DPB1, HLA-DQA1,
HLA-DQB1, HLA-DRA, HLA-DRB1, HLA-DRB5, ICAM1, IER3, IER5, IFI27, IFI30, IFI44, IFI44L, IFI6, IFIT1, IFIT3, IFITM1, IFITM2, IFITM3, IFNG, IGFBP4, IGFBP5, IL32, ISG15, ISG20, JUND, KCTD12,
KLF2, KRT16, KRT17, KRT18, KRT19, KRT2, KRT23, KRT6A, KRT6B, KRT6C, KRT7, KRT8, LAPTM5, LDHB, LGALS2, LRRK1, LTB, LTC4S, LY6E, LYNX1, LYZ, MARCKSL1, MDK, METRN, MGLL,
MGP, MGST1, MT-ATP6, MT-ATP8, MT-CO1, MT-CO2, MT-CO3, MT-CYB, MT-ND1, MT-ND2, MT-ND4, MT-ND5, MT-ND6, MUC1, MUCL1, MX1, NCCRP1, NHERF1, NHERF2, NKG7, NPW, NQO1, NR2F2, NUDT8, OAS1,
OAS2, PAFAH1B3, PARP14, PARP9, PECAM1, PEG10, PITX1, PRDX1, PSCA, PSMB9, PSME2, PTGDS, PTPRCAP, PYDC1, RAB11FIP1, RAB31, RASD1, RBM3, RGS1, RGS16, RND1, RP11-383G6.4, S100A13, S100A14, S100A16,
S100A2, S100A4, S100A6, S100A7, S100A8, S100A9, S100P, SAMD9, SELENBP1, SELENOM, SERPINB13, SERPINB3, SERPINB4, SERPINB9, SERPING1, SLC2A3, SLC44A3-AS1, SLPI, SLURP1, SMIM22, SOSTDC1, SOX9, SPARCL1, SPRR1B, SPRR2A,
SPRR2D, SRGN, STAT1, STMN1, TAGAP, TFAP2B, TFF1, TFF3, TFPI, TM4SF1, TMEM45A, TMSB10, TPSB2, TRIM22, TRPS1, TSPAN13, TUBB, TXNIP, TYMP, TYROBP, UBE2L6, UCP2, XAF1, XBP1, ZNF302

Study: GSE140956
